# GSE202744 1 V 0 TOYOCAMYCIN HUMAN

Organism: Homo sapiens
Source: Enrichr library RummaGEO DrugPerturbations 2025
Set type: genes differentially expressed after treatment with a drug or compound
Resource: https://rummageo.com/

Up-regulated or higher (141):
- NSG1 (neuronal vesicle trafficking associated 1)
- FILIP1L (filamin A interacting protein 1 like)
- LRRC4 (leucine rich repeat containing 4)
- ART3 (ADP-ribosyltransferase 3 (inactive))
- PRKCG (protein kinase C gamma)
- GPR176 (G protein-coupled receptor 176)
- CDC50A (cell division cycle 50 P4-ATPase accessory subunit A)
- SHC3 (SHC adaptor protein 3)
- C11orf91 (chromosome 11 open reading frame 91)
- FKBP7 (FKBP prolyl isomerase 7)
- OPN1SW (opsin 1, short wave sensitive)
- TULP1 (TUB like protein 1)
- GOLGA7B (golgin A7 family member B)
- VAMP1 (vesicle associated membrane protein 1)
- ANGPTL3 (angiopoietin like 3)
- ZNF132 (zinc finger protein 132)
- KIF4B (kinesin family member 4B)
- CDHR3 (cadherin related family member 3)
- LINC02798 (long independently transcribed non-coding RNA 2798)
- SULF2 (sulfatase 2)
- CGB7 (chorionic gonadotropin subunit beta 7)
- PLA2G12B (phospholipase A2 group XIIB)
- SYCP2 (synaptonemal complex protein 2)
- LRIT3 (leucine rich repeat, Ig-like and transmembrane domains 3)
- LILRB5 (leukocyte immunoglobulin like receptor B5)
- SPDYE16 (speedy/RINGO cell cycle regulator family member E16)
- FAM110D (family with sequence similarity 110 member D)
- NHLRC1 (NHL repeat containing E3 ubiquitin protein ligase 1)
- HSD17B13 (hydroxysteroid 17-beta dehydrogenase 13)
- MTUS2 (microtubule associated scaffold protein 2)
- WNT9B (Wnt family member 9B)
- GHR (growth hormone receptor)
- SOD2 (superoxide dismutase 2)
- CILP (cartilage intermediate layer protein)
- SLC16A5 (solute carrier family 16 member 5)
- GPR52 (G protein-coupled receptor 52)
- NEK9 (NIMA related kinase 9)
- RNF225 (ring finger protein 225)
- CD163L1 (CD163 molecule like 1)
- H2BC11 (H2B clustered histone 11)
- FAT4 (FAT atypical cadherin 4)
- PYGO1 (pygopus family PHD finger 1)
- MUC1 (mucin 1, cell surface associated)
- TCTA (T cell leukemia translocation altered)
- SERPINA1 (serpin family A member 1)
- SLC26A3 (solute carrier family 26 member 3)
- PDK3 (pyruvate dehydrogenase kinase 3)
- RBPJL (recombination signal binding protein for immunoglobulin kappa J region like)
- ABO (ABO, alpha 1-3-N-acetylgalactosaminyltransferase and alpha 1-3-galactosyltransferase)
- CLEC4E (C-type lectin domain family 4 member E)
- SRRM5 (serine/arginine repetitive matrix 5)
- FSCN3 (fascin actin-bundling protein 3)
- HS3ST3B1 (heparan sulfate-glucosamine 3-sulfotransferase 3B1)
- GNAT2 (G protein subunit alpha transducin 2)
- TBR1 (T-box brain transcription factor 1)
- ANGPTL1 (angiopoietin like 1)
- FOXD4L3 (forkhead box D4 like 3)
- PLPPR2 (phospholipid phosphatase related 2)
- ANGPTL4 (angiopoietin like 4)
- BTNL9 (butyrophilin like 9)
- POU4F3 (POU class 4 homeobox 3)
- RRH (retinal pigment epithelium-derived rhodopsin homolog)
- KLB (klotho beta)
- KCNIP2 (potassium voltage-gated channel interacting protein 2)
- TYW2 (tRNA wybutosine-synthesizing protein 2)
- AP1S1 (adaptor related protein complex 1 subunit sigma 1)
- DRC3 (dynein regulatory complex subunit 3)
- SPATA32 (spermatogenesis associated 32)
- POU1F1 (POU class 1 homeobox 1)
- CFAP141 (cilia and flagella associated protein 141)
- WDR38 (WD repeat domain 38)
- IRX4 (iroquois homeobox 4)
- IL13RA1 (interleukin 13 receptor subunit alpha 1)
- GPR62 (G protein-coupled receptor 62)
- NUDT3 (nudix hydrolase 3)
- SLC15A3 (solute carrier family 15 member 3)
- KCNJ13 (potassium inwardly rectifying channel subfamily J member 13)
- OR10Z1 (olfactory receptor family 10 subfamily Z member 1)
- TEX12 (testis expressed 12)
- SPATA31G1 (SPATA31 subfamily G member 1)
- HSPA12B (heat shock protein family A (Hsp70) member 12B)
- PPIAP40 (peptidylprolyl isomerase A pseudogene 40)
- H4C15 (H4 clustered histone 15)
- EI24 (EI24 autophagy associated transmembrane protein)
- CD200R1 (CD200 receptor 1)
- SLC10A1 (solute carrier family 10 member 1)
- NFE2 (nuclear factor, erythroid 2)
- ZNF75A (zinc finger protein 75A)
- TPM2 (tropomyosin 2)
- MIMS2 (mitochondrial inner membrane structural 2)
- LDHC (lactate dehydrogenase C)
- B3GNT6 (UDP-GlcNAc:betaGal beta-1,3-N-acetylglucosaminyltransferase 6)
- MACROH2A2 (macroH2A.2 histone)
- GABRR1 (gamma-aminobutyric acid type A receptor subunit rho1)
- MSRA (methionine sulfoxide reductase A)
- INSM2 (INSM transcriptional repressor 2)
- RABL2A (RAB, member of RAS oncogene family like 2A)
- SOFU1 (sperm-oocyte fusion factor 1)
- KCNB1 (potassium voltage-gated channel subfamily B member 1)
- HOPX (HOP homeobox)
- FLACC1 (flagellum associated containing coiled-coil domains 1)
- RPGRIP1 (RPGR interacting protein 1)
- FAM180B (family with sequence similarity 180 member B)
- SHANK1 (SH3 and multiple ankyrin repeat domains 1)
- TMEM123 (transmembrane protein 123)
- ASZ1 (ankyrin repeat, SAM and basic leucine zipper domain containing 1)
- RRAGD (Ras related GTP binding D)
- ZPBP2 (zona pellucida binding protein 2)
- DDC (dopa decarboxylase)
- ANGPT2 (angiopoietin 2)
- MCMDC2 (minichromosome maintenance domain containing 2)
- NAALADL1 (N-acetylated alpha-linked acidic dipeptidase like 1)
- TMEM74B (transmembrane protein 74B)
- ASIC4 (acid sensing ion channel subunit family member 4)
- ZBTB34 (zinc finger and BTB domain containing 34)
- SUMO4 (small ubiquitin like modifier 4)
- GPR18 (G protein-coupled receptor 18)
- MEIOC (meiosis specific with coiled-coil domain)
- STRA6 (signaling receptor and transporter of retinol STRA6)
- SNRPD3 (small nuclear ribonucleoprotein D3 polypeptide)
- PRSS33 (serine protease 33)
- CD164L2 (CD164 molecule like 2)
- OLFM4 (olfactomedin 4)
- SPI1 (Spi-1 proto-oncogene)
- SPMAP1 (sperm microtubule associated protein 1)
- ZDHHC3 (zDHHC palmitoyltransferase 3)
- TGM4 (transglutaminase 4)
- LRRC43 (leucine rich repeat containing 43)
- TTLL9 (tubulin tyrosine ligase like 9)
- MMP12 (matrix metallopeptidase 12)
- KLRC2 (killer cell lectin like receptor C2)
- MTURN (maturin, neural progenitor differentiation regulator homolog)
- DNALI1 (dynein axonemal light intermediate chain 1)
- TMEM38A (transmembrane protein 38A)
- MLLT6 (MLLT6, PHD finger containing)
- TVP23A (trans-golgi network vesicle protein 23 homolog A)
- IL17C (interleukin 17C)
- ALKAL2 (ALK and LTK ligand 2)
- KRTAP12-2 (keratin associated protein 12-2)
- CIMIP2A (ciliary microtubule inner protein 2A)
- NECAB1 (N-terminal EF-hand calcium binding protein 1)

Down-regulated or lower (657):
SEC24B, C6orf47, CKAP2L, TOE1, POLD3, KIF24, BRWD1, FUT1, IFRD1, CENPC, BORA, CCDC93, ZNF561, PLEKHO2, PPRC1, RAPH1, RAET1L, SS18L1, AP5B1, STK17B, PRIM2, PATZ1, USP27X, STBD1, STAM,
MAPK7, MFAP1, MARCHF7, TEC, SETD5, NPC1, KDF1, ZUP1, INSIG1, RAPGEF6, ZMYM2, FIGNL1, UTP25, SASH1, SH3RF1, HCFC2, AK8, RASA2, USP11, POLR1B, DIDO1, CCND2, PHAF1, OSBPL10, NAB2,
PRR14L, GLI2, EIF1AD, PUS3, DOP1B, HYLS1, PIK3R1, C2CD4D, SIRT1, DHDDS, KBTBD4, EXOG, BLM, GZF1, GID4, CAMSAP1, HEXIM2, ERCC4, NRDE2, CIPC, FKBPL, PPP1R18, AKAP13, EOLA1, SERTAD3,
ISY1-RAB43, IL17RA, LARP4, ARHGAP42, RNF25, TTC4, RNF223, DOT1L, POLR3D, BCL3, INKA1, RAD52, ZBTB9, MORC3, TEF, TSEN2, SLX4, AHDC1, ARHGAP32, HNF1A, ZNF653, MEPCE, MIER2, ESF1, ARHGEF2,
AFF4, CAMSAP2, SACK1G, MYO10, RAB9A, SIMC1, VEGFA, KIF18A, PDE7A, CEP295, FOXJ2, CHD8, VPS18, PRPF3, CEP83, LMCD1, REV1, KCNK6, FSAF1, CCNE2, DNAJC6, TAF5, CHST15, FOXN1, MARVELD2,
ATG14, HIF1A, STARD4, TBP, MIEF2, AMBRA1, ZNF174, GPATCH3, C7orf25, BLZF1, DNAJB1, CGB5, PPP1R13B, EXOC2, PHF23, ELOA, BTAF1, SIPA1L2, INAVA, TNRC6A, ARID3A, PAPOLG, BUD13, USP3, ATP5MF-PTCD1,
PAXIP1, AHCTF1, CEP135, CCDC77, PTPRE, CDCA2, CRACD, RUSC2, ZNF691, RPS6KA5, PCDH1, TRIM36, ZFYVE26, ZNF488, NFX1, REPS1, CDKN2B, ARL14EP, TBL1X, ZNF142, RSPRY1, TUT7, USP32, EIF1B, DUSP12,
IGHMBP2, CEBPA, FHDC1, KCTD11, ACTL10, RGS3, SLC20A1, ANKHD1, BARD1, SIN3B, CLOCK, NHSL1, LGALSL, AIRIM, TTI2, CBR3, FANCM, LRRC8E, INTS5, ZNF319, RBSN, ATAD5, ZNF324B, ZC3H10, FGFBP1,
MLXIPL, FAM120B, ZSCAN29, TMEM102, CDC42EP2, ZNF236, ZNF792, RPP14, PDP2, UTP3, AKNA, HAUS8, EFNA1, KIAA1671, CEP350, RIC1, SETX, SP6, SIK2, SYNJ1, STK40, SEC24A, DDX28, C2CD2L, ZNF620,
PARS2, SOCS4, NFKBIE, EP300, GRHL3, PIM2, POGLUT2, PTPN3, ZBTB33, EIF4ENIF1, RHOV, YTHDC1, ELF4, CISH, CEP85, TRIM27, ZBTB48, UNK, ARL13B, CCDC15, XBP1, IRF9, SASS6, TBC1D8, KIFBP,
MASTL, FLCN, CDC5L, UHRF2, LIN9, WNT9A, IFIT5, CDC25A, ZNF609, CCNF, LIMD1, GARRE1, POLK, KIAA1217, SMCR8, ZSCAN16, S1PR2, TBC1D2, JRKL, CREB3L2, POC5, ZNF770, IRF1, C2orf42, E2F2,
GEMIN2, MYO9A, DCAF1, CDON, TANK, ATAD2B, WDR47, ZFYVE9, USP36, ZNF623, STIL, CRY2, KIF16B, EME1, DPF2, EXOSC3, OXR1, ASTE1, ASXL2, BTBD10, RNF24, VIRMA, HEATR6, SNAI1, ZNF689,
FBXO38, LIN37, ITSN2, SETD2, NEIL3, LENG9, FAM193A, SHCBP1, ZBTB40, KDM5B, DNMBP, KAT7, PNRC2, PLK2, TENT4A, MLH3, WDR53, BTN2A1, VCL, MAST3, CMTR2, APPBP2, C1orf74, HSPA1B, TRMT10C,
BPTF, MED7, ATXN2, ZNF282, NCKAP5L, BCORL1, SUV39H1, USP37, PPM1B, IQCC, MVB12B, SGO1, SYNRG, LDLR, NRF1, USP42, POLH, ZSWIM1, ATG16L1, MAP3K4, CHAC1, TIGD3, NUP153, GON4L, BAG2,
PLEKHA7, GAPVD1, PHRF1, ZMYND8, ZNF275, PER2, ARID4B, NAV2, ZNF687, ZSCAN22, FNDC3B, SIPA1L1, JAG1, HMGXB4, RCL1, PPP1R3D, TRAF3IP2, ZNF785, CDK12, HMGXB3, WDCP, FNIP2, MTNAP1, NPAT, KDM8,
PLK4, KLHL8, TFIP11, AURKA, ATXN7L2, ANKRD17, LRIG3, DICER1, CRNKL1, CASP8AP2, ITPKC, FNIP1, PDCD7, GPANK1, PNRC1, SNAPC3, UMPS, CSKMT, DHX36, CCP110, HJURP, ARID2, COIL, COX19, RPP38,
TTLL4, TDG, AGFG1, MARK3, RHPN2, E2F8, SLC38A2, SOCS3, TBC1D10A, JMJD6, ORC6, HROB, RDH13, CARS1, TTI1, TP53RK, CCDC112, PLEKHA6, MAST4, SMAD4, ITPKB, PIGU, ZNF165, BAIAP2, CHD1,
RMP24, NDE1, TMF1, STRN3, KDM3A, HELQ, KDM2A, GRB10, SRRM5, LIPT2, LYSMD1, PRP4K, ZFYVE28, APBB2, ZNF200, PRDM15, LRIG2, FDXACB1, MTERF3, OTUD4, MED8, EPN2, TRMT5, MLPH, MRTFA,
HPS6, EYA3, NDP, TRIM15, POLR1G, MINDY3, SEMA4C, SMIM5, ZNF48, CEP152, JMJD1C, ZNF526, WDR91, BCOR, C6orf132, PIP5K1A, CEP250, SLF1, EPHA1, UFSP1, JRK, PTCD1, ZBTB46, EPHA4, WAPL,
ZNFX1, IL22RA1, AFF1, MTF2, TLK2, CDC37L1, EEPD1, USP43, TICRR, PRDM4, MT1E, CEP72, SNX16, CCDC71, MAP3K1, ZNHIT6, RTL10, RNF149, MKI67, IWS1, RANBP2, ZNF500, RBM12B, CDK17, DDHD1,
KANK1, CCDC117, TUFT1, USP47, PRDM10, MYSM1, ZNF18, HEMK2, PLK3, ZCCHC2, CGN, HERPUD1, FADD, URB2, PHLPP2, LARP4B, ZNF878, SCAF8, DLL4, ZBTB3, ZC3H13, DBF4, DDIT4, CBL, DSPP,
ZCCHC8, ZNF764, RAB3A, DGKD, MIOS, PLPP6, OXSM, C8orf58, GEMIN7, WEE1, TNFSF9, TRIM47, PIAS1, PALB2, PRR15L, SPICE1, USP53, FAM135A, DDX20, SOS1, DIP2C, HSD17B4, POLR1D, GRHL1, RAD54B,
RFWD3, ZSCAN9, PER1, ADRB1, PHLDB3, GAD1, RCOR1, LRCH1, KIF3A, KDM5A, METTL14, CCDC174, PPP1R10, STARD13, POU2F1, ZNF680, ZKSCAN2, TBCCD1, ZNF3, RAD54L2, CSRNP2, ZNF629, MAPK14, CHD9, SCYL3,
GPATCH8, AMOTL2, TWNK, ZNF337, ZBTB24, PIK3R4, MTMR3, SMURF1, RBBP5, ARID4A, CRAMP1, XKR8, MT2A, METTL18, ADPRS, MT1G, PDGFA, BLOC1S5, BRD1, POLR3C, DTX2, GRAMD2B, ZNF232, FAM53C, TRIM11,
TERF2, DAND5, ZC3H3, TFAP2C, EDRF1, GRHL2, EPHB3, PAX9, INSIG2, GEMIN4, CYTH2, E2F5, ZNF646, KATNA1, S100PBP, ZCCHC4, TFEB, LNX2, GFI1, ZBED5, RUNDC1, ZNF784, ZNF189, ZNF485, LENG1,
TTC9C, ZNF672, EED, MAP3K9, ARAP2, NOL4L, XYLT2, ISG20L2, PPL, OSBPL11, C1orf226, FXR2, TOB2, HILPDA, FIP1L1, CHD7, RIOX1, PUM1, PHF2, TRAF5, DNAJB9, EPG5, UBAP2, ZFYVE1, SH3RF2,
CLDN4, BYSL, MDN1, IFNLR1, RAPGEF5, PLEKHG3, HAS3

Study: GSE202744
